Organism: Homo sapiens
Source: Harmonizome dataset LINCS L1000 CMAP CRISPR Knockout Consensus Signatures
Set type: gene perturbation
Association: gene-gene associations by differential expression of gene A following perturbation of gene B
Measurement: gene expression by L1000 assay

Increased expression (250):
HERPUD1, LTF, TIMM22, CA12, LCN2, PLBD1, AUTS2, COCH, SSBP2, MT1X, BASP1, SAT1, HSPB1, POU2AF1, CD9, BMP4, AOC1, ZNF91, DSP, CXCL13, FPR1, PNMA2, FIS1, HTRA1, GPRC5A,
MMP9, GPM6B, MAN1C1, IFITM1, BIK, PITX3, RHOB, SOX9, MAP7, TSPO, SIRT3, CLU, GALNT1, FTH1, TCL1A, RCAN1, ASS1, MMP12, RNF167, ZIC1, SPINT2, FKBP11, SFN, CD52, CST7,
TXLNA, PIK3IP1, WARS1, ICA1, FBN2, GPI, CNOT4, CHAC1, STC2, LEFTY1, ATP9A, TRIP6, CHI3L2, ADM, PLAUR, SAMSN1, WASHC4, CD81, CYBB, LYRM4, ARPP19, C5AR1, EIF5B, TNFSF13, MT1F,
IFITM2, TPD52L1, SERPINB1, MT2A, IKBKE, RRAGD, OLFM4, BAMBI, MCTP1, CPA3, KLF9, BLNK, CDH17, BHLHE41, PGGHG, TARP, MT1H, MICAL2, TOX, CAPG, SERPINA1, MAMLD1, FCN1, CD19, SLC5A6,
CRELD2, ERAP2, RGS1, AK1, DDIT3, VAMP8, PADI2, STXBP2, RELB, GPX1, ZNF395, GRN, ZMYND8, IFITM3, MMP1, PDZK1IP1, TALDO1, NEBL, BIN1, CD163, IL7R, GPR137B, NCF4, CCND1, CD177,
ISG20, GTF2IRD1, WNT5B, MVP, CACNA1A, PTGDS, MINK1, ABCA1, TUBB2A, ELF3, TFDP2, DACH1, DNAJB2, RRAS, ARPC4, SLA, LCK, MT1G, PLOD2, ATP6V0E2, PRUNE2, ZNF394, GMPR, PMEPA1, AGR2,
POLR2L, NUDT4, TUBA4A, PDLIM1, ZNHIT1, BPHL, ACSM3, PKM, OARD1, CAMK2N1, JCHAIN, CD79A, QDPR, MT1HL1, EPHX1, MLLT3, TNFSF10, GFAP, ARHGAP22, INPP4B, TNIK, WFDC1, MS4A1, JUNB, PENK,
BBX, AMACR, SLC39A4, STYXL1, TRIM68, LRRN3, SUPT5H, IGLL1, TNIP1, CHKB, CAPN3, PPM1H, TREM1, AQP9, GPRC5B, PTPRCAP, CAMP, DNAJB9, CREB3L1, CD14, FAIM, DNAJB1, C3AR1, PLEKHB1, USP47,
PRKCA, CORO2B, ALDH2, RUBCNL, CEP70, ECM1, HSPA1A, ANXA11, CHST15, CALB1, SLC26A3, PXDC1, VSIG4, SEMA4D, MZB1, CNTN1, RAB40B, WLS, RFNG, BANF1, DNAJC2, FXR1, S100A12, RNASET2, LOXL2,
CTSB, ACSS3, SLC67A1, COPZ2, GCAT, AHNAK2, SORT1, TMEM140, PLAAT3, BPI, MAP1A, FOS, BCL2A1, ZNF430, TRAF3IP2, PCDH9, LRRC17, CLCA1, CRYL1, FST, SRPX2, BTG2, IL17RB, STX8, LTBP1

Decreased expression (249):
FABP4, SFRP1, CEBPA, C7, CD200, FZD6, SPRED2, SLC39A6, LMO2, CD93, ADH1B, MPZL2, CD36, COL15A1, HOPX, CD40, GAS1, PROM1, PTGER3, BEX1, ID1, APLP2, PAFAH1B1, COL14A1, HSD17B2,
BCHE, HOXC6, NUDT9, ARNT2, LY6E, ADO, RAPGEF5, IGF1, ALDH1A2, GET1, SRSF1, HBB, MFAP5, TIMP3, PTGER4, TSPAN7, MAGEA3, FHL1, CHSY1, MAT2A, ID2, AOC3, IFI44, CDH5, RGS5,
ORC1, SLC20A1, TNS1, FGG, CAV1, ADGRG2, APOD, ADGRF5, AKR1C3, KIF14, SLIT2, CYP2B6, SEPTIN10, CFD, CRABP2, SDC2, DES, CHIC2, GPC3, CREBZF, CHRDL1, CYP4B1, ACKR1, CCL19, TFDP1,
CD1E, TIMM17B, IRS1, NCK1, GSTA1, ASAP1, ACTG2, PANK3, PCGF3, TIMP1, MEOX1, E2F8, LMAN1, HS2ST1, CDC42EP3, FBXO5, NXT2, AADAC, TFPI, CP, PDGFRL, APOB, CDC7, AGPAT5, LHFPL6,
NLGN4X, PRC1, ST6GAL1, ADGRL2, CLDN1, UGT2B28, LRP12, NPY1R, SUB1, CDS1, AKR1C1, EEF1A2, PLCXD1, ZDHHC6, CMAHP, PRKD3, PDLIM3, TMEM70, CRYZ, ENPEP, IMPA2, GOLGA8A, VPS28, TNNI2, NSD2,
ST3GAL6, ALB, ADIPOQ, PBK, CLDN5, GTF2A2, ACSL4, DNMT1, MELK, TAGLN, CEP15, GABRE, CLDND1, SPINK1, FBLN2, ETS2, SLCO3A1, TMED5, PTPN13, TFAP2C, XPO7, RAD51AP1, ELP1, COL4A2, MTUS1,
LGALS1, EML4, MARCHF7, STK10, APOA1, LGALS13, ITGA6, HHEX, HPGD, TENT4A, GDE1, OLFM1, ATP10D, ASPH, MOB4, MSANTD2, SPC25, CANX, KYNU, CLIC2, GLRX3, KIF23, NIT1, TMED7, NFATC3,
SDHD, TMSB15A, KCTD9, CSGALNACT2, PLVAP, ADGRG6, PLAT, MX2, PCDH17, PDLIM5, RRM2, ETV5, APOA2, PELO, HSPA13, EDRF1, PLN, LAMP5, NDC80, SASH1, CA2, TTN, THAP9-AS1, ACAD8, TSPAN13,
EIF4G1, HIC2, SPARC, ATAD2, NCK2, PRELID3B, BAZ1A, NNT, CLEC2B, PSCA, CADPS2, GGH, KRT23, SKP2, SPRY1, ANKRD46, CITED2, SLC25A5, EPHA3, NOVA1, ELK3, NEMP1, ITIH5, CAV2, SEC14L1,
ZDHHC13, DPYD, RBBP8, SAA4, CHN1, SLC35E2B, SERPINB3, UBR7, RPRD1A, TAF9B, HSPB8, C3, STC1, GCLM, OBSL1, DCK, YTHDC2, ADIPOR2, CALD1, FGB, GAREM1, FKBP4, CHTOP, FAM193A

Gene list: ARHGEF25
Rho guanine nucleotide exchange factor (GEF) 25. Rho GTPases alternate between an inactive GDP-bound state and an active GTP-bound state, and GEFs facilitate GDP/GTP exchange. This gene encodes a guanine nucleotide exchange factor (GEF) which interacts with Rho GTPases involved in contraction of vascular smooth muscles, regulation of responses to angiotensin II and lens cell differentiation. Multiple transcript variants encoding different isoforms have been found for this gene. [provided by RefSeq, Jan 2012] (NCBI Entrez Gene Database, 115557)
Link: https://ncbi.nlm.nih.gov/gene/115557
